# BRD-K29905972_S1005_NPC_24.0_h_10.0_um

Organism: Homo sapiens
Source: Harmonizome dataset LINCS L1000 CMAP Signatures of Differentially Expressed Genes for Small Molecules
Set type: small molecule perturbation
Association: gene-small molecule associations by differential expression of gene following small molecule perturbation
Measurement: gene expression by L1000 assay

Increased expression (121):
- 1060P11.3
- A2M (alpha-2-macroglobulin)
- ACAT2 (acetyl-CoA acetyltransferase 2)
- ADA2 (adenosine deaminase 2)
- ADH1B (alcohol dehydrogenase 1B (class I), beta polypeptide)
- ADIRF (adipogenesis regulatory factor)
- AHNAK2 (AHNAK nucleoprotein 2)
- AKR1C1 (aldo-keto reductase family 1 member C1)
- AKR1C2 (aldo-keto reductase family 1 member C2)
- AKR1C3 (aldo-keto reductase family 1 member C3)
- ALB (albumin)
- ALOX5AP (arachidonate 5-lipoxygenase activating protein)
- ANPEP (alanyl aminopeptidase, membrane)
- AQP1 (aquaporin 1 (Colton blood group))
- ASPN (asporin)
- ATP11B (ATPase phospholipid transporting 11B (putative))
- BBOX1 (gamma-butyrobetaine hydroxylase 1)
- BCAM (basal cell adhesion molecule (Lutheran blood group))
- BHLHE41 (basic helix-loop-helix family member e41)
- BID (BH3 interacting domain death agonist)
- BLNK (B cell linker)
- BTG2 (BTG anti-proliferation factor 2)
- CAMK2N1 (calcium/calmodulin dependent protein kinase II inhibitor 1)
- CASP1 (caspase 1)
- CASP10 (caspase 10)
- CCL2 (C-C motif chemokine ligand 2)
- CCNB2 (cyclin B2)
- CD24 (CD24 molecule)
- CD74 (CD74 molecule)
- CD93 (CD93 molecule)
- CD99 (CD99 molecule (Xg blood group))
- CEP70 (centrosomal protein 70)
- CES2 (carboxylesterase 2)
- CFB (complement factor B)
- CHI3L1 (chitinase 3 like 1)
- COBLL1 (cordon-bleu WH2 repeat protein like 1)
- COL4A5 (collagen type IV alpha 5 chain)
- CPE (carboxypeptidase E)
- CRYBG1 (crystallin beta-gamma domain containing 1)
- CSTA (cystatin A)
- DDIT4 (DNA damage inducible transcript 4)
- DEFA4 (defensin alpha 4)
- DENND1B (DENN domain containing 1B)
- DENND2D (DENN domain containing 2D)
- DIPK1A (divergent protein kinase domain 1A)
- DKK3 (dickkopf Wnt signaling pathway inhibitor 3)
- DNAJC15 (DnaJ heat shock protein family (Hsp40) member C15)
- DPP4 (dipeptidyl peptidase 4)
- EDN1 (endothelin 1)
- EEF1A2 (eukaryotic translation elongation factor 1 alpha 2)
- ELANE (elastase, neutrophil expressed)
- EPCAM (epithelial cell adhesion molecule)
- FGFR2 (fibroblast growth factor receptor 2)
- FHOD3 (formin homology 2 domain containing 3)
- FOLR1 (folate receptor alpha)
- FRY (FRY microtubule binding protein)
- FUT1 (fucosyltransferase 1 (H blood group))
- H2BC8 (H2B clustered histone 8)
- HLA-B (major histocompatibility complex, class I, B)
- HLA-G (major histocompatibility complex, class I, G)
- IGL (immunoglobulin lambda locus)
- ITGB4 (integrin subunit beta 4)
- JCHAIN (joining chain of multimeric IgA and IgM)
- KLK5 (kallikrein related peptidase 5)
- KLK8 (kallikrein related peptidase 8)
- LCN2 (lipocalin 2)
- LDOC1 (LDOC1 regulator of NFKB signaling)
- MAN1A1 (mannosidase alpha class 1A member 1)
- MATN2 (matrilin 2)
- MME (membrane metalloendopeptidase)
- MS4A3 (membrane spanning 4-domains A3)
- MSLN (mesothelin)
- MYBL1 (MYB proto-oncogene like 1)
- MYO1D (myosin ID)
- NAT8 (N-acetyltransferase 8 (putative))
- NCAPD2 (non-SMC condensin I complex subunit D2)
- NEB (nebulin)
- NIBAN1 (niban apoptosis regulator 1)
- NMRK1 (nicotinamide riboside kinase 1)
- OGN (osteoglycin)
- PCK1 (phosphoenolpyruvate carboxykinase 1)
- PDZK1IP1 (PDZK1 interacting protein 1)
- PEG10 (paternally expressed 10)
- PELI1 (pellino E3 ubiquitin protein ligase 1)
- PLP2 (proteolipid protein 2)
- PMM2 (phosphomannomutase 2)
- PNRC1 (proline rich nuclear receptor coactivator 1)
- PPP1R3C (protein phosphatase 1 regulatory subunit 3C)
- PPP2R3A (protein phosphatase 2 regulatory subunit B''alpha)
- PRNP (prion protein (Kanno blood group))
- PRTN3 (proteinase 3)
- PRUNE2 (prune homolog 2 with BCH domain)
- PSMF1 (proteasome inhibitor subunit 1)
- PTGER4 (prostaglandin E receptor 4)
- PTN (pleiotrophin)
- PTPRK (protein tyrosine phosphatase receptor type K)
- PXN (paxillin)
- RAB25 (RAB25, member RAS oncogene family)
- REG1A (regenerating family member 1 alpha)
- RGCC (regulator of cell cycle)
- RPP38 (ribonuclease P/MRP subunit p38)
- S100A8 (S100 calcium binding protein A8)
- SEMA3C (semaphorin 3C)
- SIRPA (signal regulatory protein alpha)
- SLC6A8 (solute carrier family 6 member 8)
- SLC7A7 (solute carrier family 7 member 7)
- SLCO3A1 (solute carrier organic anion transporter family member 3A1)
- SOCS2 (suppressor of cytokine signaling 2)
- SPINK1 (serine peptidase inhibitor Kazal type 1)
- STON1 (stonin 1)
- SYNPO (synaptopodin)
- TFAP2A (transcription factor AP-2 alpha)
- TGFB1 (transforming growth factor beta 1)
- TGFBR3 (transforming growth factor beta receptor 3)
- TNFRSF21 (TNF receptor superfamily member 21)
- TP53I3 (tumor protein p53 inducible protein 3)
- TRIB3 (tribbles pseudokinase 3)
- VTCN1 (V-set domain containing T cell activation inhibitor 1)
- WFDC1 (WAP four-disulfide core domain 1)
- WFS1 (wolframin ER transmembrane glycoprotein)
- ZFP36L2 (ZFP36 like 2 zinc finger CCCH-type)

Decreased expression (92):
- COL4A1 (collagen type IV alpha 1 chain)
- TMEM45A (transmembrane protein 45A)
- KPNB1 (karyopherin subunit beta 1)
- IGFBP3 (insulin like growth factor binding protein 3)
- ANXA6 (annexin A6)
- TFAP2B (transcription factor AP-2 beta)
- ID4 (inhibitor of DNA binding 4)
- SELENOW (selenoprotein W)
- RCN2 (reticulocalbin 2)
- H1-0 (H1.0 linker histone)
- SPRY2 (sprouty RTK signaling antagonist 2)
- IGFBP4 (insulin like growth factor binding protein 4)
- EGR1 (early growth response 1)
- DUSP4 (dual specificity phosphatase 4)
- TIMP3 (TIMP metallopeptidase inhibitor 3)
- PRMT1 (protein arginine methyltransferase 1)
- ITGB5 (integrin subunit beta 5)
- SLC39A6 (solute carrier family 39 member 6)
- LYPLA1 (lysophospholipase 1)
- MUC5B (mucin 5B, oligomeric mucus/gel-forming)
- NDN (necdin, MAGE family member)
- RDH11 (retinol dehydrogenase 11)
- CXCL12 (C-X-C motif chemokine ligand 12)
- TFF3 (trefoil factor 3)
- MARCKSL1 (MARCKS like 1)
- NRN1 (neuritin 1)
- IER2 (immediate early response 2)
- SLC20A1 (solute carrier family 20 member 1)
- CLU (clusterin)
- GALNT1 (polypeptide N-acetylgalactosaminyltransferase 1)
- MFAP2 (microfibril associated protein 2)
- TSPAN3 (tetraspanin 3)
- VCAN (versican)
- RPS11 (ribosomal protein S11)
- GPX1 (glutathione peroxidase 1)
- GAS1 (growth arrest specific 1)
- RPIA (ribose 5-phosphate isomerase A)
- CXCL14 (C-X-C motif chemokine ligand 14)
- ALDH1A3 (aldehyde dehydrogenase 1 family member A3)
- TNPO1 (transportin 1)
- EIF4B (eukaryotic translation initiation factor 4B)
- PHLDA1 (pleckstrin homology like domain family A member 1)
- KRT10 (keratin 10)
- PTP4A2 (protein tyrosine phosphatase 4A2)
- EIF4A1 (eukaryotic translation initiation factor 4A1)
- CTSB (cathepsin B)
- ANXA5 (annexin A5)
- HOMER1 (homer scaffold protein 1)
- CDH2 (cadherin 2)
- AMFR (autocrine motility factor receptor)
- FSTL1 (follistatin like 1)
- RGS4 (regulator of G protein signaling 4)
- NME4 (NME/NM23 nucleoside diphosphate kinase 4)
- DKK1 (dickkopf Wnt signaling pathway inhibitor 1)
- SEC11A (SEC11 homolog A, signal peptidase complex subunit)
- RBBP4 (RB binding protein 4, chromatin remodeling factor)
- CDCA4 (cell division cycle associated 4)
- PTP4A1 (protein tyrosine phosphatase 4A1)
- BAX (BCL2 associated X, apoptosis regulator)
- UGCG (UDP-glucose ceramide glucosyltransferase)
- ABHD2 (abhydrolase domain containing 2, acylglycerol lipase)
- TNC (tenascin C)
- EGR3 (early growth response 3)
- LAMC1 (laminin subunit gamma 1)
- FABP5 (fatty acid binding protein 5)
- SET (SET nuclear proto-oncogene)
- PDIA3 (protein disulfide isomerase family A member 3)
- PENK (proenkephalin)
- CTSL (cathepsin L)
- SERBP1 (SERPINE1 mRNA binding protein 1)
- ASCC3 (activating signal cointegrator 1 complex subunit 3)
- RPS27L (ribosomal protein S27 like)
- TRIB2 (tribbles pseudokinase 2)
- BST2 (bone marrow stromal cell antigen 2)
- DLC1 (DLC1 Rho GTPase activating protein)
- CXCL8 (C-X-C motif chemokine ligand 8)
- ALCAM (activated leukocyte cell adhesion molecule)
- XPNPEP1 (X-prolyl aminopeptidase 1)
- TSPAN13 (tetraspanin 13)
- MARCKS (myristoylated alanine rich protein kinase C substrate)
- DUSP6 (dual specificity phosphatase 6)
- TNFRSF10B (TNF receptor superfamily member 10b)
- PAICS (phosphoribosylaminoimidazole carboxylase and phosphoribosylaminoimidazolesuccinocarboxamide synthase)
- SRSF6 (serine and arginine rich splicing factor 6)
- COL4A2 (collagen type IV alpha 2 chain)
- PALLD (palladin, cytoskeletal associated protein)
- CSRP1 (cysteine and glycine rich protein 1)
- TENT5A (terminal nucleotidyltransferase 5A)
- HMGA2 (high mobility group AT-hook 2)
- GSTA4 (glutathione S-transferase alpha 4)
- EIF5A (eukaryotic translation initiation factor 5A)
- CD59 (CD59 molecule (CD59 blood group))
